Set: BRD-A10934835
Species: Homo sapiens
Database: Harmonizome dataset LINCS L1000 CMAP Chemical Perturbation Consensus Signatures
Set type: small molecule perturbation
Association: gene-small molecule associations by differential expression of gene following small molecule perturbation
Measurement: gene expression by L1000 assay

Increased expression (70):
PCK2 NUCB2 KDELR3 XPOT PYCR1 PSAT1 ASNS MOCOS GFPT1 SHMT2 PHGDH GARS1 YARS1 E2F2 CHAC1 MTHFD2 EIF4EBP1 GOLGA5 MARS1 COG5 NARS1 SLC7A11 DUSP22 CXCL5 SARS1
CCPG1 HAX1 AARS1 ATF6 SLC1A5 SRPRB CEBPG CARS1 SLC2A10 RABAC1 HSPA13 EIF2S2 MYF6 SLC7A1 TRIB3 JTB TCEA1 KLHL41 DPH5 TARS1 TXNDC15 COX6A2 WIPI1 FKBP11 TMEM39A
CSRP3 ARL1 GMPPA SMPX IFT27 MYOZ2 USO1 DNAJC10 CREB3L1 LY6D BET1 FAM114A1 IQCB1 NUPR1 RAB28 CALU YIF1A CDK5RAP3 MYOT SYNPO2L

Decreased expression (22):
ALDOC, NCKIPSD, CASP10, MAP3K1, H2BC12, BNIP3, PSTPIP2, H1-2, DDB2, FRS2, MTF2, H2BC9, NLRP3, TMSB10, JUN, CAMTA1, CCNT1, PNPLA3, TOPORS, GTF3C4, PCDH7, SNAP25
